Organism: Homo sapiens
Source: Harmonizome dataset CMAP Signatures of Differentially Expressed Genes for Small Molecules
Set type: small molecule perturbation
Association: gene-small molecule associations by differential expression of gene following small molecule perturbation
Measurement: gene expression by microarray

Increased expression (98):
ADH7 AK1 AKAP11 AKAP6 AMPD3 ANG ARC ATM BAHCC1 BLTP3B BORCS6 BRINP2 CA4 CACNA1H CD58 CD82 CDIP1 CDKL5 CES3 CFLAR CNOT4 COPA DHRS12 DNASE1L2 EDN1
EGFR EIF5A2 ELN FBXW10B GAB1 GAS7 GINS4 GNL3L GPER1 H2AC15 HES2 HNRNPM IL11 INTS3 KCNAB1 KCNQ3 KCTD17 KDM7A KLHL25 LGALS8 LRRC1 MAPK8IP2 MCAM MEAK7 MED18
MXD3 MYCNOS NELL2 NPTX2 NR6A1 NUMA1 NXPH4 PAWR PCDHB6 PHF20 PLCH1 PLEKHG3 PLLP PMS2P3 PRAMEF10 PRKG2 RALGPS2 RFPL1S RHOH RND1 RNF125 RNFT1 RPS6KA5 SAMD4A SDHD
SHFL SLC16A4 SLC24A1 SLC25A30 SLC66A3 SPRED2 SUZ12P1 TIAL1 TRIM16 TRMT1 TSNAXIP1 UPF3A USP22 USP34 USP46 VEGFB WFDC2 WSB1 ZBTB7A ZFP36L2 ZNF286A ZNF358 ZNF652

Decreased expression (98):
SPSB1, GADD45G, DCAF4, PCDHA5, KLHL36, MGC12488, KRI1, CLBA1, CLCF1, SSBP3, CEMIP, GPR143, PCOTH, ZNF205, MEFV, MSMB, MON1B, KIAA0513, YY2, OR7E156P, POLH, CYP4B1, OAS3, SKI, CAMK1,
FURIN, NOL10, EPHX2, ROM1, H4C5, ACTL8, ZC3H3, GAMT, STARD13, BATF, ARHGAP10, GIT1, ELOVL4, ABCA7, ADCY7, KDM8, STT3A, MMP9, SLC8B1, IFT54, AGMAT, ZNF280D, ELOVL2, GPRASP3, GASK1B,
MAB21L4, DGKE, FBXO4, SIRT6, TLN1, METTL16, PGBD5, NLRX1, BTBD8, PNPLA6, HNRNPA3P1, HSD17B1, H2AC13, EXO5, LOC390998, GABRB2, KLC2, KLRG1, ARHGEF1, GPRIN2, OGDH, MBNL3, MED9, LOC729164, HOXC5,
CHAC1, CYP1A1, MAPK10, USB1, ZNF551, PTDSS2, NOS1AP, TSPAN5, ABHD14A, PCSK7, SECTM1, CORO7, TENT5C, PLEKHO2, ABTB2, DAPP1, INPP1, CAMK4, ANXA2P3, DYSF, HOXC4, GALNT12, CALCOCO1

Gene list: dirithromycin-2863
